Gene list: CPC017 A549 6H-sb 205384-10.0
Species: Homo sapiens
Database: Enrichr library LINCS L1000 Chem Pert
Set type: genes differentially expressed after treatment with a drug or compound
Resource: https://clue.io/

Up-regulated or higher (59):
- DCAF6 (DDB1 and CUL4 associated factor 6)
- ERG28 (ergosterol biosynthesis 28 homolog)
- SLC5A6 (solute carrier family 5 member 6)
- PRCP (prolylcarboxypeptidase)
- TERF2IP (TERF2 interacting protein)
- HGD (homogentisate 1,2-dioxygenase)
- ARFIP1 (ARF interacting protein 1)
- ACO2 (aconitase 2)
- CPSF7 (cleavage and polyadenylation specific factor 7)
- BCL6 (BCL6 transcription repressor)
- PTGDR (prostaglandin D2 receptor)
- ABCG1 (ATP binding cassette subfamily G member 1)
- ADRA2B (adrenoceptor alpha 2B)
- ADH5 (alcohol dehydrogenase 5 (class III), chi polypeptide)
- CDC14A (cell division cycle 14A)
- CCDC144A (coiled-coil domain containing 144A)
- KLHL35 (kelch like family member 35)
- AP1M2 (adaptor related protein complex 1 subunit mu 2)
- AURKA (aurora kinase A)
- G6PC2 (glucose-6-phosphatase catalytic subunit 2)
- CCNB2 (cyclin B2)
- NTRK2 (neurotrophic receptor tyrosine kinase 2)
- PIP4K2C (phosphatidylinositol-5-phosphate 4-kinase type 2 gamma)
- IL16 (interleukin 16)
- HS3ST3A1 (heparan sulfate-glucosamine 3-sulfotransferase 3A1)
- RAB11FIP2 (RAB11 family interacting protein 2)
- DNAJC6 (DnaJ heat shock protein family (Hsp40) member C6)
- PLS1 (plastin 1)
- LAP3 (leucine aminopeptidase 3)
- ATP2B4 (ATPase plasma membrane Ca2+ transporting 4)
- GM2A (ganglioside GM2 activator)
- ARSL (arylsulfatase L)
- COPS8 (COP9 signalosome subunit 8)
- ARID5B (AT-rich interaction domain 5B)
- LGI1 (leucine rich glioma inactivated 1)
- CENPS (centromere protein S)
- CYTH1 (cytohesin 1)
- RETREG2 (reticulophagy regulator family member 2)
- ABCD3 (ATP binding cassette subfamily D member 3)
- TIPARP (TCDD inducible poly(ADP-ribose) polymerase)
- CCDC59 (coiled-coil domain containing 59)
- UBQLN2 (ubiquilin 2)
- FBXL6 (F-box and leucine rich repeat protein 6)
- ZNF451 (zinc finger protein 451)
- ATP6V1E1 (ATPase H+ transporting V1 subunit E1)
- ALDOB (aldolase, fructose-bisphosphate B)
- TRIM13 (tripartite motif containing 13)
- SGSH (N-sulfoglucosamine sulfohydrolase)
- C11orf71 (chromosome 11 open reading frame 71)
- ADRA2A (adrenoceptor alpha 2A)
- EIF5A (eukaryotic translation initiation factor 5A)
- BTBD2 (BTB domain containing 2)
- MYC (MYC proto-oncogene, bHLH transcription factor)
- HDGFL3 (HDGF like 3)
- CYP1A2 (cytochrome P450 family 1 subfamily A member 2)
- CLIP1 (CAP-Gly domain containing linker protein 1)
- RRN3 (RNA polymerase I transcription factor RRN3)
- TMEM109 (transmembrane protein 109)
- DPT (dermatopontin)

Down-regulated or lower (73):
ARHGEF4, ZNHIT6, AGPAT1, AICDA, SERPINA6, GPRASP3, CDKN2D, FPGS, PROS1, SYK, ASRGL1, PIK3R3, ITGA2B, MARS1, WWC2, AKR1C3, GOLGA2, C6orf62, TNFRSF25, CACNA1I, PGGT1B, PLXNA1, PTK2B, MELK, API5,
KDM6A, LHCGR, RAC2, BOP1, ZNHIT2, GYG2, SH3BP5, IMPG1, WASHC3, CD8B, ZNF83, CCNF, AGPAT3, CEP76, PPP2R5D, LSM14A, ZNF821, CDK6, AGPAT4, SLC29A1, SPINK2, CARMIL1, KRIT1, ATXN10, PLP1,
ABCA6, FAM149B1, KCND3, XBP1, CALY, ATP5MJ, CTRB2, HSPA13, FDFT1, ZNF783, AQP1, CLDN7, KCNS3, KCNJ12, BHLHE40, CACNB2, TRAPPC13, KCNK7, PYGL, CERS4, ATP5F1D, CCL18, GYS1
